# GSE201454_1_v_2_ftcd_mouse

Organism: Mus musculus (genes given as human orthologs)
Source: Harmonizome dataset RummaGEO Gene Perturbation Signatures
Set type: gene perturbation
Association: gene-gene perturbation associations by differential expression of genes across RNA-seq samples from NCBI GEO
Measurement: gene expression by RNA-seq

den12wt wildtype den12 liver nontumourous tissues wt den time month 12 vs den12lko liver specific ftcd knockout den12 tumorous tissues den time month 12 (RummaGEO, )

Increased expression (109):
- ANXA9 (annexin A9)
- APOA4 (apolipoprotein A4)
- ARHGEF2 (Rho/Rac guanine nucleotide exchange factor 2)
- ATF3 (activating transcription factor 3)
- ATG16L2 (autophagy related 16 like 2)
- BIRC5 (baculoviral IAP repeat containing 5)
- C11orf86 (chromosome 11 open reading frame 86)
- C2CD4C (C2 calcium dependent domain containing 4C)
- C3AR1 (complement C3a receptor 1)
- C3orf52 (chromosome 3 open reading frame 52)
- CALHM6 (calcium homeostasis modulator family member 6)
- CCDC120 (coiled-coil domain containing 120)
- CCDC34 (coiled-coil domain containing 34)
- CCNA2 (cyclin A2)
- CCNB1 (cyclin B1)
- CCNB2 (cyclin B2)
- CCNE1 (cyclin E1)
- CD276 (CD276 molecule)
- CD2AP (CD2 associated protein)
- CDC42EP5 (CDC42 effector protein 5)
- CDCA3 (cell division cycle associated 3)
- CDK1 (cyclin dependent kinase 1)
- CDKN3 (cyclin dependent kinase inhibitor 3)
- CENPE (centromere protein E)
- CENPF (centromere protein F)
- CGREF1 (cell growth regulator with EF-hand domain 1)
- CHEK1 (checkpoint kinase 1)
- CHKA (choline kinase alpha)
- CIDEC (cell death inducing DFFA like effector c)
- CLDN1 (claudin 1)
- CLN6 (CLN6 transmembrane ER protein)
- CNTNAP1 (contactin associated protein 1)
- DAPK2 (death associated protein kinase 2)
- DBF4 (DBF4-CDC7 kinase regulatory subunit)
- DEPDC1 (DEP domain containing 1)
- DNAH1 (dynein axonemal heavy chain 1)
- DUOXA2 (dual oxidase maturation factor 2)
- ECT2 (epithelial cell transforming 2)
- EFCAB11 (EF-hand calcium binding domain 11)
- FAM184B (family with sequence similarity 184 member B)
- FGF21 (fibroblast growth factor 21)
- FIGNL1 (fidgetin like 1)
- FKBP11 (FKBP prolyl isomerase 11)
- FNDC10 (fibronectin type III domain containing 10)
- FOLH1 (folate hydrolase 1)
- GALE (UDP-galactose-4-epimerase)
- GASK1A (golgi associated kinase 1A)
- HAUS8 (HAUS augmin like complex subunit 8)
- HES1 (hes family bHLH transcription factor 1)
- HIGD1B (HIG1 hypoxia inducible domain family member 1B)
- HORMAD2 (HORMA domain containing 2)
- INSYN1 (inhibitory synaptic factor 1)
- KCNJ2 (potassium inwardly rectifying channel subfamily J member 2)
- KIF20A (kinesin family member 20A)
- KLF6 (KLF transcription factor 6)
- KMT5A (lysine methyltransferase 5A)
- KRT18 (keratin 18)
- LIF (LIF interleukin 6 family cytokine)
- LPL (lipoprotein lipase)
- LY6D (lymphocyte antigen 6 family member D)
- MAD2L1 (mitotic arrest deficient 2 like 1)
- MASTL (microtubule associated serine/threonine kinase like)
- MPIG6B (megakaryocyte and platelet inhibitory receptor G6b)
- MS4A14 (membrane spanning 4-domains A14)
- NDC80 (NDC80 kinetochore complex component)
- NET1 (neuroepithelial cell transforming 1)
- NOP58 (NOP58 ribonucleoprotein)
- NOXA1 (NADPH oxidase activator 1)
- NRG1 (neuregulin 1)
- NUDT18 (nudix hydrolase 18)
- NUPR1 (nuclear protein 1, transcriptional regulator)
- NXPH4 (neurexophilin 4)
- PAPSS1 (3'-phosphoadenosine 5'-phosphosulfate synthase 1)
- PDGFA (platelet derived growth factor subunit A)
- PDGFB (platelet derived growth factor subunit B)
- PLK4 (polo like kinase 4)
- PLS1 (plastin 1)
- PTGES (prostaglandin E synthase)
- RAB34 (RAB34, member RAS oncogene family)
- S100A11 (S100 calcium binding protein A11)
- SCAMP5 (secretory carrier membrane protein 5)
- SERPINA12 (serpin family A member 12)
- SGO2 (shugoshin 2)
- SKA3 (spindle and kinetochore associated complex subunit 3)
- SKP2 (S-phase kinase associated protein 2)
- SLC1A1 (solute carrier family 1 member 1)
- SLC1A4 (solute carrier family 1 member 4)
- SLC7A11 (solute carrier family 7 member 11)
- SMIM33 (small integral membrane protein 33)
- SMPD3 (sphingomyelin phosphodiesterase 3)
- SPON2 (spondin 2)
- SSC4D (scavenger receptor cysteine rich family member with 4 domains)
- STC1 (stanniocalcin 1)
- SVOP (SV2 related protein)
- TC2N (tandem C2 domains, nuclear)
- TCF15 (transcription factor 15)
- TM4SF20 (transmembrane 4 L six family member 20)
- TMEM71 (transmembrane protein 71)
- TMPRSS7 (transmembrane serine protease 7)
- TNFRSF12A (TNF receptor superfamily member 12A)
- TOP2A (DNA topoisomerase II alpha)
- TRIB3 (tribbles pseudokinase 3)
- TTK (TTK protein kinase)
- TUBB2A (tubulin beta 2A class IIa)
- UBE2C (ubiquitin conjugating enzyme E2 C)
- UGDH (UDP-glucose 6-dehydrogenase)
- UNC119 (unc-119 lipid binding chaperone)
- WNT5A (Wnt family member 5A)
- YPEL4 (yippee like 4)

Decreased expression (152):
A1BG, ABHD14B, ACAA1, ACADVL, ACP3, ACSM1, ACY1, ADH1C, ADTRP, AFMID, AGMAT, AGXT, AHCY, ALDH1L1, AMDHD1, AMER2, ANGPTL4, ANGPTL6, APOA5, AQP1, ASL, ASS1, ATP5F1A, BDH2, BMPER,
BNC2, BPHL, CA5A, CBS, CDH19, CES3, CHMP1A, CLEC4F, CLEC4G, COQ9, CRYL1, CYP2F1, DCLK3, DCT, DECR1, DIO1, DMGDH, DNAI3, DNASE1L3, EBP, ECM1, EHD3, ELMO3, EPHB6, ETNPPL,
FMO3, FOLR2, G0S2, GAS1, GCAT, GCDH, GCKR, GGA2, GLS2, GLTPD2, GNAO1, GNMT, GNPAT, GOT1, GOT2, GPX1, GRID1, GSTK1, GSTO1, GSTZ1, GYPC, HAAO, HACL1, HAL, HAND2,
HAO2, HGD, HPD, IGFALS, IGFBP5, IRX1, ITIH1, IVD, KCNK1, KCNK10, KLF1, LAMA1, LCAT, LDHD, LIN7A, LMOD2, LRIT2, MACROD1, MAOB, MARCO, MASP2, MESP2, MFSD2A, MIPEP, MMD2,
MSRA, N4BP2L1, NDRG2, NDUFS2, NDUFV1, NKAIN2, NNMT, NUDT7, NXPE2, OS9, PAOX, PAPSS2, PCCB, PECR, PEX6, PIPOX, PLA1A, PM20D1, POU2AF2, PRODH2, PTPRT, QDPR, RAB30, RANBP10, RBPMS2,
RETSAT, SARDH, SDS, SEMA4G, SERPINF1, SHMT1, SLC22A7, SLC27A5, SPRN, SPTBN2, SRGAP3, STEAP2, SUN3, TAT, TCF25, TFR2, TM7SF2, TSPAN7, TSPYL4, TTLL8, UPP2, UQCRC1, UROC1, VIPR1, WNT2,
ZAP70, ZNF395

Study: GSE201454
Link: https://rummageo.com/term-search?q=GSE201454
